Organism: Homo sapiens
Source: Enrichr library RNAseq Automatic GEO Signatures Human
Set type: genes differentially expressed between conditions of a GEO RNA-seq study

Up-regulated or higher (250):
CTC-756D1.1, ZEB2P1, FGF2, BEGAIN, SHOC2, RP5-862P8.2, RP11-507K12.1, CCN2, TUFT1, KLF3, DENND1C, SGK1, MAP7, PCNX1, NR1D1, SMC5, PHC3, RALGAPA1P1, PCDH7, CD24, S100P, FMR1, TNS4, JUP, B4GALT6,
TMEM170B, FERMT2, MISP, ZNF969P, FEM1C, TPD52, NR4A3, NEDD9, KRT80, BMS1P7, PKIB, AMOTL2, GTF2IRD2P1, MYBL1, DUSP5, TBL1XR1, C1orf115, MYEF2, MOB1B, PRRG4, SYDE2, DIRAS1, MTND2P40, MYO6, CDH2,
RUFY2, BMI1, EBF1, NEDD4L, ADRA2A, TUBB4A, AMIGO2, SPINT1, EGFR, IKZF1, LRRC37A6P, CXCL1, ADAMTS1, ESRP1, NID2, LYN, EGR1, SMNDC1, AKAP12, CTD-2135J3.4, GPC1, TNFAIP3, PHACTR3, ARRDC3, LRRN3,
FUT5, RAP2C, ITGB8, FBXL16, RP11-428P16.2, SERINC2, ANKRD30B, NAV2, EEF1A2, PTGER3, MAP4K5, EPCAM, MUC3A, WNT9A, SOS2, CH17-478G19.2, SH2D3A, KRTAP2-3, KIF19, MCIDAS, ZBTB43, NBEAP1, VSIR, MLLT11, HNF1B,
INSYN1, ZBTB26, FOXQ1, MYC, SHROOM3, FUBP3, CTAGE15, TGFB2, RPL21P119, GALNT1, STK26, RP11-486B10.4, PALM2AKAP2, POLR3G, YOD1, OSBP2, RP11-402K9.1, PTBP2, MTCL1, VCPKMT, SGPP1, E2F7, PDGFB, DCAF4, TSTD1,
CXCL6, C1QTNF7, HYCC2, ARHGAP12, PI4K2B, GRAMD2B, BIRC3, TERT, LSR, MUC17, CXCL3, AC113404.1, PTX3, RNF138, ATP2A3, AC009950.1, BRIP1, CXCL8, SCML1, AC010492.2, FST, ANGPTL1, ZFP36L1, EDN1, RHEBP2,
AL049829.1, CITED2, TBX3, CASD1, DKK1, GAGE1, HSPA1B, RAP1AP, UNC5D, KLC3, COXFA4L3, POU5F1P3, SEPTIN4, SMAD7, FSD1L, PCSK5, PPP1R15A, COL10A1, SAMD8, SEPTIN14P19, ADRB1, FGD4, HSPA1A, RP11-287D1.3, NIPA1,
LUZP6, PRTG, IL32, SAMD4A, KLF4, HOOK1, RP11-313J2.1, GMFB, FBLN2, ESRP2, ALOX5, GRIA1, SESN2, RBM25, RGPD1, CERS1, CKB, ARRDC4, OXTR, ANPEP, PRDM1, GADD45A, IL6, CABLES1, RTKN2,
BAIAP2L1, LRRD1, QKI, CSF2, PAX9, SERPINH1P1, CHN1, IGFBP7, EGFL7, KRT7, TSC22D2, JUNB, ERO1A, EPHA10, TTC9, BMP2, RP11-613H2.2, ATP1B1, CCDC144NL, IPMK, PLK2, GDF15, DLC1, EPB42, LDB2,
CYP4F30P, FRMD5, SLC6A8, PTGS2, DGKH, ITGB4, ZNF730, PAK6, RP11-618P17.4, KRT87P, ADAM8, CCDC152, CH507-42P11.8, FOXA1, FRMD6, GOLGA6L4, PRSS8, AC069282.6, DDX11L9, GRID2, LPGAT1, TEX12, CLDN1, PDE1C, UBE2D1

Down-regulated or lower (250):
ABI3, AC002310.11, AC007192.4, AC010468.1, AC012314.1, AC012314.2, AC012314.3, AC012314.4, AC012314.5, AC012314.6, AC018755.16, ACOX2, ACSS1, AGR2, AHNAK2, AK5, AKIP1, ALKBH7, ANKHD1-EIF4EBP3, ANKRD60, AP003419.11, AP1S1, AP2S1, APCDD1L, APOBEC3G,
ARMCX7P, ARRB1, ASB9, ATP6V1F, ATRAID, B3GAT3, B4GAT1, B9D1, BAD, BCL11B, BOC, BSCL2, BX842568.4, BZW1P2, C12orf57, C19orf81, C1orf122, C1orf21, C22orf42, C8orf44-SGK3, CA9, CADPS2, CAMKK2, CAPN14, CASTOR1,
CBR1, CBR3, CCDC28B, CDK5, CERCAM, CH507-9B2.1, CH507-9B2.3, CHCHD2, CHCHD5, CHID1, CISD3, CLDN10, CLDN22, CLEC11A, CLU, COA3, COMMD3-BMI1, COQ5, CPVL, CSPG4, CTSF, CUTA, DALRD3, DBNDD2, DHRS4L2,
DNTTIP1, DZIP1, EIF3CL, ELP6, EPHA4, EVA1B, FAM107A, FAM3D, FCGRT, FIBP, FIS1, FKBP9P1, FNDC4, GABRQ, GALK1, GALNT5, GATA3, GJD4, GLIPR2, GLMP, GMPR2, GNGT2, GPR137, GRIK2, H2AJ,
H3P6, HMGCL, HS3ST2, HSD11B1L, HSD17B2, HTRA3, ICOSLG, IFI27L1, IFI27L2, IFT43, INO80B-WBP1, ISG20, ISOC2, JAKMIP1, KAZALD1, KCNIP2, KCNK12, KCNN3, KLK4, KRT14, KRT5, KRT75, LAGE3, LAMTOR4, LANCL3,
LXN, MDP1, MGMT, MGST2, MICOS13, MIEN1, MORC4, MPG, MRPL14, MRPL24, MRPL41, MRPL54, MRPS28, MSRB1, MT-ND3, MT-ND6, MTARC1, MTFP1, MTG2, MYL10, MYOC, NDUFA13, NDUFA2, NDUFS8, NKX3-2,
NME3, NNMT, NPB, NTHL1, NUDT16L1, NUDT22, OVCA2, PAGR1, PCDHGC3, PCOLCE2, PDLIM4, PLA2G2A, PNKD, POLD4, PRAC1, PRADC1, PRR4, PTGDR2, PTPN5, PXMP2, RABAC1, RABEP2, RAMP1, RASL11A, RFXANK,
RGS10, RNASEH2C, RNASEK, RP11-253E3.1, RP11-298I3.5, RP11-404P21.9, RP11-745O10.4, RP5-1022E24.6, RP5-864K19.6, RPL13, RPL21P120, RPL9P8, RPS10, RPS26, SDR42E1, SELENOM, SELENOW, SERPINA1, SERPIND1, SERPINF1, SH3PXD2A, SIGIRR, SIPA1, SIVA1, SLC33A2,
SLC7A8, SMIM29, SMPD1, SNORC, SNRNP25, SRD5A3, SRP9P1, SSR4, ST6GAL1, SUMF2, SYNGR4, SYTL4, TAF6L, TBXAS1, TCN2, TENM4, TIMM17B, TIMM8B, TINF2, TMEM141, TMEM179B, TMEM218, TMEM223, TMEM256, TMEM8B,
TMEM98, TMLHE, TMSB15A, TNS1, TNS2, TOP6BL, TP53I11, TP53INP2, TRADD, TSPAN31, TSPO, TST, TWF2, TXN2, UQCC3, UQCR11, UQCRQ, VASH1, VKORC1, WFDC3, ZDHHC14, ZNF467, ZNF691, ZP1, ZSWIM3

Set: Administered Ghrelin D-Lys3 Ghrp-6 GSE113799 1
Study: GSE113799
